AB-11-AY75_10uM
Homo sapiens, Harmonizome dataset NIBR DRUG-seq U2OS MoA Box Gene Expression Profiles

Dose=10uM, 5-(2,5-Dimethyl-pyrrol-1-yl)-2-hydroxy-benzoic acid, Pin1 Inhibitors targeting PIN1 (Novartis, 776870)

Link: https://pubchem.ncbi.nlm.nih.gov/compound/776870
Set type: drug perturbation
Association: gene-drug perturbation associations by differential expression of gene following drug perturbation
Measurement: gene expression by RNA-seq

Increased expression (47):
- MT2A (metallothionein 2A)
- RPL23 (ribosomal protein L23)
- RPL18A (ribosomal protein L18a)
- KISS1 (KiSS-1 metastasis suppressor)
- C12orf57 (chromosome 12 open reading frame 57)
- RPS16 (ribosomal protein S16)
- SERF2 (small EDRK-rich factor 2)
- RPL18 (ribosomal protein L18)
- RPL13A (ribosomal protein L13a)
- SELENOM (selenoprotein M)
- RPS5 (ribosomal protein S5)
- RPL28 (ribosomal protein L28)
- C19orf33 (chromosome 19 open reading frame 33)
- CST3 (cystatin C)
- RPS10 (ribosomal protein S10)
- NNMT (nicotinamide N-methyltransferase)
- RPL15 (ribosomal protein L15)
- TIMP1 (TIMP metallopeptidase inhibitor 1)
- RPS11 (ribosomal protein S11)
- GPX4 (glutathione peroxidase 4)
- MRPL13 (mitochondrial ribosomal protein L13)
- ZNF90 (zinc finger protein 90)
- RPL37 (ribosomal protein L37)
- CLPTM1L (CLPTM1 like)
- HDAC5 (histone deacetylase 5)
- RPL36 (ribosomal protein L36)
- RPS28 (ribosomal protein S28)
- NPC2 (NPC intracellular cholesterol transporter 2)
- RPL3 (ribosomal protein L3)
- RPS9 (ribosomal protein S9)
- MFAP2 (microfibril associated protein 2)
- RPL27A (ribosomal protein L27a)
- RPL35 (ribosomal protein L35)
- RPL38 (ribosomal protein L38)
- THOC6 (THO complex subunit 6)
- RPS4X (ribosomal protein S4 X-linked)
- RPS15 (ribosomal protein S15)
- PPDPF (pancreatic progenitor cell differentiation and proliferation factor)
- RPS3 (ribosomal protein S3)
- SERPINE1 (serpin family E member 1)
- RPLP1 (ribosomal protein lateral stalk subunit P1)
- BLOC1S1 (biogenesis of lysosomal organelles complex 1 subunit 1)
- ARPC4-TTLL3 (ARPC4-TTLL3 readthrough)
- IL18 (interleukin 18)
- WDR45 (WD repeat domain 45)
- SLC2A3 (solute carrier family 2 member 3)
- RERGL (RERG like)

Decreased expression (54):
JPT1 CHAC1 SMIM13 DSTN SRSF9 DDIT4 TOMM40 DEF8 XAGE1A PSMA3 MTHFD2 CLIC4 HNRNPA2B1 TMEM14B CALB2 COTL1 EBNA1BP2 SIGMAR1 MRAS MECP2 WBP1L PHGDH CTU2 DNAJC5 TUBB2B
PRDX1 MRPL58 CSE1L GRSF1 BCLAF1 ARFGAP3 PRELID1 SACK1D COA4 NUPR1 ADD3 CCNO PPIF RBM3 UGP2 S100A10 CASP3 ERI1 UQCRFS1 CRLS1 PFDN4 ATP5PB SHMT1 SDHAF3 CEBPB
FAM53C PARL GMNN TFDP1
